Gene list: Nelarabine
Species: Homo sapiens
Database: Enrichr library LINCS L1000 Chem Pert Consensus Sigs
Set type: genes differentially expressed after treatment with a drug or compound
Resource: https://maayanlab.cloud/sigcom-lincs/#/Download

Up-regulated or higher (243):
AASDHPPT, ABCD3, ACOT7, ADD3, ADGRE5, ADIRF, ADM, AK4, AKAP12, AKR7A2, AKR7A3, ALB, ALDH1A3, ALDH4A1, ALPL, AMBP, ANXA4, ANXA5, APLP1, APOBEC3B, AREG, ARNT2, ARPP19, ASPH, ASPN,
AURKAIP1, AXL, BEX1, BHMT2, C3, CA2, CADM1, CAMK2N1, CAPN6, CAV1, CCL5, CD79B, CDCA4, CDH16, CDK16, CDKN1C, CDKN2A, CDKN2C, CEBPD, CENPU, CEP170, CFD, CHMP6, CNN1, CNN3,
COL16A1, COL6A1, COL6A2, COL9A3, COMMD8, CORO1C, COTL1, CRABP1, CRIP1, CRIP2, CSRP2, CST4, CXCL10, CXCL11, CXCL12, CXCL14, CXCL9, DDAH1, DEPP1, DLD, DNAJA3, DPYSL2, DUSP1, EGR1, EIF2S3,
EIF5A, ELOVL2, ENOPH1, EPHB2, F3, FADS1, FADS3, FAM13A, FANCI, FBLN1, FBXO2, FGFR4, FGL2, FKBP5, FXYD1, FXYD2, FZD2, G0S2, G3BP1, GATM, GBE1, GBP1, GNG11, GOLT1B, GPRC5A,
GRK5, GSTM3, GUSB, HCK, HES1, HILPDA, HLA-DQA1, HOMER2, HPRT1, HSPA6, ICAM2, ID1, IDE, IDH2, IDO1, IFI30, IFIT3, IGF2BP3, IGFBP5, IGFBP6, IMPA2, INA, ISG15, ISG20, ISYNA1,
ITPR3, JAM3, KCNJ16, KCNQ2, KDM6A, KIF20A, KRT19, KRT7, KYNU, L1CAM, LAMB1, LHFPL6, LOXL2, LPAR1, LRP2, LRRC17, LY6E, LYN, MAPK13, MCM5, MELK, METRN, MFAP4, MGAM, MMD,
MMP11, MOK, MRPL13, MRPL20, MXRA8, NADK, NCAPG, NEFM, NETO2, NPTXR, NR2F6, NRN1, NUP107, NUP85, OLFM4, P2RX5, PANK2, PAX5, PCLAF, PEG10, PFKFB3, PLAAT3, PLAAT4, PLK2, PLS3,
PNMA8A, PRKAR2B, PRKD3, PRODH, PRPF4, PRPS2, PSCA, PSIP1, PTGER3, PTGIS, PUDP, PVALB, RAB29, RBP4, REG1A, RGS4, RHOB, RPA3, RRM2, S100P, SCGB1D2, SCGB2A1, SCGB2A2, SCPEP1, SDC1,
SERPINA1, SERPINA3, SFRP1, SHMT1, SHOX2, SLC5A6, SLC6A3, SLCO4A1, SMC1A, SNAP25, SOX2, SPDEF, SPINK1, SPP1, SRD5A1, SRM, STC2, STEAP3, STK39, STOM, STUB1, SUPV3L1, SWAP70, TAGLN, TCL1A,
TFF1, TFPI2, TFRC, TGDS, TGIF1, THBS4, TM4SF4, TNC, TNS3, TSPAN4, TUBB6, TXNDC9, VTCN1, WASHC4, WEE1, ZBTB16, ZEB1, ZNF532

Down-regulated or lower (242):
AAMDC, ABCC5, ABCG1, ACAT2, ACTN1, ADGRF5, ADORA3, AHI1, AHNAK, ALDH5A1, ALOX5AP, AMACR, APPL2, AQP1, ARAP2, ASNS, ATF7IP2, ATP10B, ATP2B4, ATP6AP1, ATP8A1, ATXN1, AZGP1, BEX3, BHLHE41,
BICD1, CALCOCO1, CANT1, CAPN3, CASP10, CCL18, CCL20, CD200, CD34, CD59, CD99, CDH17, CDH2, CDIPT, CDK5RAP3, CEACAM1, CHD9, CHL1, CHN2, CHST1, CLC, CLCA2, CLCN3, CLIC5, COMT,
COQ8A, CPVL, CREB1, CTSK, CXADR, CXCL1, CXCL8, CYP3A5, DAPK1, DDX3Y, DHRS11, DOK5, DSC2, DSP, EFNB2, EGFL6, EIF1AY, ERC1, ERG, EXPH5, FAM117A, FAXDC2, FCER1A, FOLR2, FRMD4B,
FXYD5, GAD1, GASK1B, GIMAP4, GMFG, GNG7, GPR88, GRAMD2B, GRIA3, GSDMB, GUCY1A1, GYPC, HACD1, HECA, HIVEP2, HMG20B, HNMT, HOPX, HP, HRH1, HS3ST1, ID4, IL6R, INPP4B, ITGA6,
KAT7, KAZN, KCNK1, KCTD13, KDM5D, KDM7A, KIF5B, KLF4, KLF5, KLK10, KLK11, KLK5, KLK6, KMT5B, KRT17, KRT6A, LAMC2, LAMP3, LASP1, LAT2, LCN2, LDLRAD4, LEF1, LGR5, LPAR6,
LTF, LYPD1, MACF1, MAF, MAMLD1, MAN1A1, ME1, MED1, MFHAS1, MGAT4A, MMP1, MMP7, MPPED2, MRPS2, MS4A4A, MSMB, MUC16, MYB, MYCL, MYLK, MYO1D, NAA15, NEU1, NFATC3, NPIPA1,
NPIPB3, NPL, NR1D2, NSG1, NYNRIN, OPTN, OXTR, P4HTM, PBX1, PBXIP1, PDE4DIP, PEA15, PERP, PGM3, PIP5K1B, PKP2, PLA2G7, POF1B, POMZP3, PPP1R9A, PPP2R2B, PRKCH, PROM1, PRR5L, PRRC1,
PRSS21, PTPRE, PTPRZ1, PUF60, QPCT, RALGPS1, RASA4, RASGRP1, RELB, RETREG1, RLF, RNASE1, RPS4Y1, RSF1, S100A8, SCAMP1, SELENOP, SELL, SERINC5, SETD5, SFN, SLC1A3, SLC26A2, SLC38A6, SLC44A4,
SLC46A3, SLC7A11, SLN, SMARCC2, SMPX, SORL1, SOSTDC1, SPINK5, SPOCK2, SPON1, SPRR1B, SSBP2, ST6GALNAC5, ST8SIA1, STAP2, STK10, TACSTD2, TARBP1, TCIM, TDO2, TENM4, THAP12, TIAM1, TLR4, TMEM100,
TMEM255A, TNFAIP3, TPM4, TRAPPC3, TRIM36, TSPAN7, TXNIP, UFC1, USP9Y, WASL, WIPI1, WT1, YME1L1, ZBTB38, ZKSCAN1, ZNF117, ZNF91
